Set: MCF7 MOMELOTINIB 100NM 24H
Species: Homo sapiens
Database: Enrichr library Sciplex Drug Perturbation Signatures 2025
Set type: genes differentially expressed after treatment with a drug or compound
Resource: https://jaspar.elixir.no/

Up-regulated or higher (497):
AAK1, ABCC5, ABHD11, ABHD12, ABL1, ACSF2, ACTR10, ADAM2, ADAMTS19, AFF1, AFF4, AGPAT3, AKAP9, ALCAM, AMFR, ANXA2, AP1M2, AP3B1, APOLD1, ARFGEF1, ARHGAP26, ARHGAP44, ARHGEF3, ARID2, ARRDC1,
ARSD, ASXL2, ATG9A, ATOSA, ATP1B1, ATP1B3, ATP6V0A1, ATP6V0B, ATP6V1D, ATRNL1, ATRX, ATXN2, AUP1, BAG1, BAZ1A, BAZ1B, BAZ2B, BCAP31, BCAS3, BCAS4, BCR, BICRAL, BPTF, BSG, CALCR,
CAMSAP2, CAPNS1, CC2D1A, CCDC6, CCDC97, CCT3, CCT5, CD63, CDC42BPA, CDCA2, CDCA8, CDH15, CDH18, CDPF1, CEMIP2, CENPX, CEP350, CERCAM, CERT1, CFAP161, CGGBP1, CHD6, CHST15, CKAP4, CLIC4,
CLOCK, CLPTM1, CLSTN1, COG5, COL12A1, COL4A5, COPB2, CORO1B, CPSF2, CREBBP, CRY1, CST3, CSTF3, CTNNBL1, CTNND2, CTSB, CTSD, CUX1, CYP1B1, DAPK3, DDI2, DDX3X, DDX5, DENND5B, DEPTOR,
DHCR7, DLGAP3, DMGDH, DNAH14, DNAJC22, DNM3, DNMBP, DPYD, DRAM1, DSPP, DSTN, DTNA, DUSP16, EEF2K, EEIG1, EIF2AK4, ELAPOR1, ELF2, ELOF1, ELOVL2, ELP2, EPHA4, ERBB4, ERC2, ERCC1,
ERGIC3, ERO1A, ERRFI1, ESR1, ESYT1, ETF1, EXOC4, EZR, FAF1, FAM107B, FAM168A, FASN, FBP1, FBXW4, FDFT1, FNBP1, FOSL2, FOXA1, FOXN3, FOXO3, FRYL, FTH1, FTL, FUT8, FXYD3,
G3BP1, GAN, GANAB, GAPVD1, GATA3, GDE1, GGA3, GIGYF2, GLCE, GNA11, GNAS, GNB1, GNPTAB, GOLGB1, GPC6, GPR157, GPRC5A, GPRC5C, GREB1L, GRHL2, GRINA, GSN, GUK1, H2BC5, HAUS6,
HEATR5B, HECTD1, HELZ, HERC1, HERC4, HNMT, HOMER1, HOOK3, HRNR, HS6ST1, HSPB1, IDH3A, IGFBP5, IGSF1, INSIG1, INTS8, INVS, IRS2, IRX2, ITGAV, ITGB4, ITPKC, ITPRID2, ITSN2, JMJD1C,
JPT1, JTB, JUND, JUP, KATNBL1, KDM5B, KDM7A, KEAP1, KHDC4, KIAA0319L, KIAA1217, KIF21A, KLF6, KMT2C, KNOP1, KRT19, KRT8, KTN1, LARGE1, LARP1, LDAF1, LDLR, LGALS3, LITAF, LMBR1,
LMCD1, LMNB2, LONRF2, LPGAT1, LRBA, LRP10, LRP11, LSM4, LURAP1L, MACROD2, MALRD1, MAN1A1, MAN2A1, MAP4, MAP4K3, MAPK14, MB21D2, MDGA2, MDM2, MECOM, MEIS1, METTL9, MGLL, MIDEAS, MLLT10,
MORF4L2, MPG, MPZL3, MRPS21, MSI2, MTRFR, MUC16, MUC5B, MXD4, MYH14, MYH9, MYO1B, MYOF, NAXE, NBEAL1, NCOA1, NFIB, NHSL3, NIBAN2, NQO1, NRCAM, NRDC, NRIP1, NRP1, NT5DC3,
NUCB2, NUMB, NXNL2, OPHN1, OSBPL8, OSGIN2, P4HB, PACS1, PALLD, PARD6B, PAXIP1, PCSK2, PCYOX1, PDCD4, PDLIM5, PDZRN3, PEDS1, PER2, PFN1, PGR, PHC3, PHF21A, PIEZO1, PIK3C2A, PITRM1,
PKIB, PKM, PKP4, PLA2G12A, PLCB4, PLCL1, PLCXD3, PODXL, POLR3E, PPM1D, PPP2R2A, PPP3CA, PRC1, PREX1, PRKAA1, PRR14L, PRRC2C, PRRT3, PRUNE1, PRXL2A, PSMD4, PSME4, PSPC1, PTBP2, PTGES2,
PTK2, PTMS, PTP4A2, PTPN21, PTPRF, PTPRK, QARS1, QTMAN, R3HDM2, RAB10, RAB31, RABEP1, RABGAP1, RACK1, RAD54L2, RAPH1, RASSF3, RBFOX2, RBM26, RDX, RGS6, RHBDD1, RHEB, RHOBTB3, RHPN2,
RNF115, RNF149, RNF19A, RNF38, RPL12, RPL27, RPL29, RPL5, RPL7L1, RPLP0, RPP38, RPS15, RPS17, RPS3, RPS6KB1, RPTOR, RRM2B, RRP12, RSL24D1, RTN3, RUFY2, S100A11, SACK1B, SAFB2, SARS2,
SASH1, SCD, SCFD1, SCMH1, SCUBE2, SEC61A1, SEMA5A, SERPINA3, SETD2, SEZ6L2, SF3A3, SFTPA2, SGCG, SHISA5, SHTN1, SIK3, SKP1, SLC12A2, SLC25A2, SLC25A24, SLC25A25, SLC25A3, SLC25A5, SLC26A2, SLC35E1,
SLC35E3, SLC38A1, SLC38A2, SLC39A1, SLC39A6, SLC44A2, SLC6A14, SLC9A1, SMIM14, SMU1, SMYD3, SPOPL, SPPL2A, SPSB1, SPTAN1, SPTSSB, SRGAP1, SSH2, SSR4, ST3GAL1, ST6GALNAC2, STC2, STK10, STK40, STX12,
SUCLG1, SUCO, SUGP2, SULF2, SYNGR2, SYTL4, TANC1, TANC2, TANK, TAOK3, TBX2, TEAD1, TGFB1, THRB, THSD4, TIMP1, TIMP3, TLK2, TMCC1, TMED10, TMEM44, TMEM63A, TOB1, TPD52L1, TPM1,
TPM4, TRAFD1, TRIM37, TRIQK, TRPS1, TSC22D2, TTC39A, TTC39C, TULP4, TXNIP, UACA, UBE2N, UBE2Z, UBE3D, UBL4A, UBR3, UBXN7, UGDH, URGCP, USP32, USP8, UTRN, VCL, VCP, VKORC1L1,
VMP1, VPS45, VRK2, WDFY1, WDR44, WSB1, WWC1, XIAP, XPO6, YPEL3, YWHAZ, ZBTB10, ZBTB38, ZFYVE1, ZNF106, ZNF43, ZNF516, ZNF562, ZNF592, ZNF644, ZNRF1, ZYG11B

Down-regulated or lower (499):
ABAT, ABCB9, ABCC1, ABR, ACBD6, ACTG1, ADAR, ADARB1, ADGRG6, ADGRV1, ADIPOR2, ADNP, AGAP1, AGO2, AGR2, AIG1, AKAP11, ALMS1, ANAPC16, ANKIB1, ANKRD28, ANKS1A, ANKS1B, AP2S1, APBB2,
APRT, ARB2A, ARHGAP11B, ARHGEF10L, ARID1B, ARID4B, ASAP1, ASH1L, ASPM, ATAD2, ATP2B1, ATP6V0E1, ATP8A2, ATP9A, ATXN7L1, BDP1, BICD1, BMP7, BMPR2, BRCA1, BRIP1, BRWD1, BTBD7, BTN3A3, BZW2,
CAMKMT, CANX, CAPZB, CASK, CCDC125, CCDC170, CCM2, CCNK, CCT7, CD24, CD46, CDK6, CDKAL1, CELF1, CENPP, CEP290, CERS6, CFAP44, CHD4, CHD7, CHLSN, CKAP5, CLTC, CMSS1, CMTM6,
COA1, COBLL1, COP1, COPE, CPT1A, CREB1, CSDE1, CSNK2A2, CTNNA1, CTNNB1, CXXC5, CYP20A1, DARS1, DCAF1, DCAF5, DCDC2, DCP2, DDX6, DENND1A, DGKH, DIAPH1, DNMT1, DOCK6, DSCAM, E2F3,
ECE1, EDF1, EIF2AK1, EIF2AK2, EIF3A, EIF3B, EIF3I, EIF4G1, EMP2, ENSA, EP400, ERBB3, ESRP1, EVL, EZH2, FAM168B, FAM193B, FANCA, FANCC, FBXL17, FCHO2, FGF12, FGF13, FLNA, FMN1,
FNBP4, FOXK1, FOXP1, FUS, FZD6, GABPB1, GABPB2, GALNT10, GAPDH, GCLC, GDI2, GFRA1, GIPC1, GLE1, GMDS, GNA14, GNGT1, GNPDA1, GOLGA4, GON4L, GPATCH8, GPBP1, GPD2, GRB2, GREB1,
GSE1, GSK3B, GTF2F1, GTF2IRD1, GYS1, H1-10, H3-3B, HACD3, HEATR6, HELZ2, HERC6, HM13, HNRNPA2B1, HNRNPL, HNRNPR, HNRNPU, HP1BP3, HSP90AA1, HSPA8, HSPA9, IFI27, IFI6, IFITM3, IGF1R, INPP4B,
IRS1, ISG15, JARID2, KANSL1, KDM4C, KHDRBS1, KIF13A, KPNA2, KPNB1, KRT80, KYNU, LARP4B, LCOR, LDLRAD4, LGALS3BP, LIMS1, LLGL2, LMNB1, LRIF1, LRP1B, LSM14A, LTN1, MACO1, MAML3, MAP3K20,
MAP3K5, MAP4K5, MARK2, MAU2, MBD5, MBNL1, MCCC2, MCM4, MCM7, MECP2, MED12L, MED13, MEGF9, METAP2, METTL16, MGAT5, MICU2, MIS18BP1, MKI67, MKLN1, MON2, MPP2, MREG, MRPL13, MRPL30,
MRPL33, MRTFA, MSH2, MTDH, MTHFD1L, MTOR, MYBL1, N4BP2L2, NAA15, NAA16, NAA20, NAALADL2, NAPEPLD, NASP, NCAPG2, NCOA2, NCOA6, NDUFAF6, NECTIN2, NEO1, NFAT5, NFATC2IP, NFX1, NHP2, NHSL1,
NOC2L, NPM1, NR2C2, NR2F2, NRBP1, NSMCE2, NT5C2, NT5DC1, NUCKS1, NUDCD1, NUP153, NUP188, NVL, OLA1, OSBPL10, PA2G4, PABPC1, PAN3, PANK2, PAPOLA, PAPSS2, PARN, PARP1, PARP14, PAWR,
PBX3, PCCA, PCED1B, PCLO, PCNX4, PHACTR4, PHAX, PHF14, PIK3R1, PITPNC1, PKN2, PLCB1, PLEKHA5, PNPT1, POGZ, POLA1, POTEF, PPIB, PPIG, PPM1E, PPM1G, PPP1CA, PPP1R13B, PPP2R5C, PRICKLE2,
PRIM2, PRKAR1B, PRKCE, PRKCI, PRKCSH, PRKD2, PRKDC, PRKX, PRPF6, PRR11, PRRC2B, PSMC5, PSMD12, PSME1, PTER, PTGES3, PTMA, PTPRA, PTPRE, PTPRJ, PUM1, PUS7, QSER1, RAB22A, RAD21,
RAD51B, RALGAPA1, RALY, RB1CC1, RBM15, RBM3, RBM6, RBPMS, RC3H1, RCOR1, REEP5, REPS1, RERG, RESF1, REV3L, RFWD3, RHOA, RICTOR, RIGI, RNF216, RNFT1, ROBO1, RPL13A, RPL23A, RPL27A,
RPL28, RPL30, RPL31, RPL32, RPL37, RPL37A, RPLP2, RPRD2, RPS10, RPS18, RPS19, RPS2, RPS5, RPS6, RPS8, RRBP1, RSF1, RSRC1, SAMD9, SBNO1, SCD5, SCFD2, SCLT1, SDK2, SEC11A,
SEMA3C, SENP6, SEPTIN6, SETD3, SETD5, SETX, SFPQ, SGMS1, SHISA9, SHLD2, SIL1, SIN3A, SKIL, SLC12A9, SLC1A5, SLC7A2, SLC9A2, SLX4IP, SMAD3, SMARCA4, SMARCA5, SMC4, SMC5, SMG7, SMIM44,
SMURF2, SND1, SNRNP200, SOS1, SPAG9, SPECC1, SPTLC2, SRPK2, SRRM2, STAT1, STAT3, STAU1, STMN1, STX5, STX6, STX8, SYNE2, SYT1, SYTL2, TAF1, TASOR2, TBC1D22A, TBC1D5, TBCD, TBL1X,
TBL1XR1, TCERG1, TCF7L2, TENM3, TESK2, TET2, TKT, TLE1, TM9SF4, TMEM178B, TMEM245, TMOD3, TMPO, TMSB4X, TNPO1, TOMM20, TOP1, TP53, TPT1, TRAPPC12, TRIM24, TRIM25, TRIM27, TRIM33, TRIM44,
TRIM56, TSEN2, TUBA1B, TUBB, TUBD1, TUSC3, TYW1B, UBA2, UBA52, UBAC2, UBAP2L, UBE2E2, UBE2G1, UBE3C, UBL3, UBTF, UBXN2A, UPF2, URB1, USP14, USP25, USP34, VKORC1, WAPL, WDHD1,
WDR43, WWC3, WWOX, WWP1, XKR6, XPO1, XRN1, XYLB, XYLT1, ZBTB37, ZC3H18, ZER1, ZFAND3, ZFP36L2, ZIC1, ZMYND8, ZNF124, ZNF217, ZNF292, ZNF331, ZNF496, ZNF721, ZNF791, ZNF804B
